Organism: Homo sapiens
Source: Harmonizome dataset Tahoe Therapeutics Tahoe 100M Perturbation Atlas
Set type: drug perturbation
Association: gene-drug perturbation associations by differential expression of gene following drug perturbation
Measurement: gene expression by RNA-seq

Increased expression (100):
- HSP90B1 (heat shock protein 90 beta family member 1)
- GOLGA4 (golgin A4)
- RPS2 (ribosomal protein S2)
- NPM1 (nucleophosmin 1)
- DSCAM (DS cell adhesion molecule)
- GFPT1 (glutamine--fructose-6-phosphate transaminase 1)
- TTC3 (tetratricopeptide repeat domain 3)
- ARIH1 (ariadne RBR E3 ubiquitin protein ligase 1)
- RPL3 (ribosomal protein L3)
- CANX (calnexin)
- TAF1D (TATA-box binding protein associated factor, RNA polymerase I subunit D)
- HSPA5 (heat shock protein family A (Hsp70) member 5)
- AKAP9 (A-kinase anchoring protein 9)
- P4HA1 (prolyl 4-hydroxylase subunit alpha 1)
- EEF1A1 (eukaryotic translation elongation factor 1 alpha 1)
- EPS8 (EGFR pathway substrate 8, signaling adaptor)
- ZFC3H1 (zinc finger C3H1-type containing)
- TMF1 (TATA element modulatory factor 1)
- KMT2C (lysine methyltransferase 2C)
- SETD5 (SET domain containing 5)
- NKTR (natural killer cell triggering receptor)
- HSPA9 (heat shock protein family A (Hsp70) member 9)
- SRP54 (signal recognition particle 54)
- ESYT2 (extended synaptotagmin 2)
- PCBP2 (poly(rC) binding protein 2)
- P4HB (prolyl 4-hydroxylase subunit beta)
- ZCCHC7 (zinc finger CCHC-type containing 7)
- GMDS (GDP-mannose 4,6-dehydratase)
- SEC31A (SEC31 homolog A, COPII component)
- UBA6 (ubiquitin like modifier activating enzyme 6)
- MDM2 (MDM2 proto-oncogene)
- MON2 (MON2 regulator of endosome-to-Golgi trafficking)
- DSPP (dentin sialophosphoprotein)
- JMY (junction mediating and regulatory protein, p53 cofactor)
- HSP90AB1 (heat shock protein 90 alpha family class B member 1)
- COPA (coat protein complex I subunit alpha)
- PIK3C2A (phosphatidylinositol-4-phosphate 3-kinase catalytic subunit type 2 alpha)
- PABPC1 (poly(A) binding protein cytoplasmic 1)
- COG5 (component of oligomeric golgi complex 5)
- KMT2E (lysine methyltransferase 2E (inactive))
- PDIA3 (protein disulfide isomerase family A member 3)
- CLINT1 (clathrin interactor 1)
- CALB1 (calbindin 1)
- TAF15 (TATA-box binding protein associated factor 15)
- GARS1 (glycyl-tRNA synthetase 1)
- IGF2BP2 (insulin like growth factor 2 mRNA binding protein 2)
- MED13L (mediator complex subunit 13L)
- PTEN (phosphatase and tensin homolog)
- HNRNPA1 (heterogeneous nuclear ribonucleoprotein A1)
- BTBD9 (BTB domain containing 9)
- MLEC (malectin)
- HNRNPC (heterogeneous nuclear ribonucleoprotein C)
- PSME4 (proteasome activator subunit 4)
- CSNK1A1 (casein kinase 1 alpha 1)
- EIF4B (eukaryotic translation initiation factor 4B)
- ZFAND3 (zinc finger AN1-type containing 3)
- PGM3 (phosphoglucomutase 3)
- SEC24A (SEC24 homolog A, COPII component)
- EPRS1 (glutamyl-prolyl-tRNA synthetase 1)
- GOLGB1 (golgin B1)
- NIPBL (NIPBL cohesin loading factor)
- BIRC6 (baculoviral IAP repeat containing 6)
- RPS18 (ribosomal protein S18)
- RAB3GAP1 (RAB3 GTPase activating protein catalytic subunit 1)
- BRD2 (bromodomain containing 2)
- USP3 (ubiquitin specific peptidase 3)
- CALU (calumenin)
- CCPG1 (cell cycle progression 1)
- NUP58 (nucleoporin 58)
- MORF4L2 (mortality factor 4 like 2)
- TRA2A (transformer 2 alpha homolog)
- GOLT1B (golgi transport 1B)
- HSPA8 (heat shock protein family A (Hsp70) member 8)
- OGA (O-GlcNAcase)
- HNRNPDL (heterogeneous nuclear ribonucleoprotein D like)
- SUCO (SUN domain containing ossification factor)
- RBPJ (recombination signal binding protein for immunoglobulin kappa J region)
- SEC24D (SEC24 homolog D, COPII component)
- UBR5 (ubiquitin protein ligase E3 component n-recognin 5)
- DNM2 (dynamin 2)
- SBF2 (SET binding factor 2)
- ACBD3 (acyl-CoA binding domain containing 3)
- ARHGEF12 (Rho guanine nucleotide exchange factor 12)
- ZNF292 (zinc finger protein 292)
- KDM2A (lysine demethylase 2A)
- PAPOLA (poly(A) polymerase alpha)
- RARS1 (arginyl-tRNA synthetase 1)
- MINDY2 (MINDY lysine 48 deubiquitinase 2)
- USP34 (ubiquitin specific peptidase 34)
- SLMAP (sarcolemma associated protein)
- CDK13 (cyclin dependent kinase 13)
- BNIP3L (BCL2 interacting protein 3 like)
- FXR1 (FMR1 autosomal homolog 1)
- VEGFA (vascular endothelial growth factor A)
- FBXW7 (F-box and WD repeat domain containing 7)
- SLTM (SAFB like transcription modulator)
- HERPUD1 (homocysteine inducible ER protein with ubiquitin like domain 1)
- GALNT3 (polypeptide N-acetylgalactosaminyltransferase 3)
- NCKAP1 (NCK associated protein 1)
- DNAJC3 (DnaJ heat shock protein family (Hsp40) member C3)

Decreased expression (100):
- RPLP1 (ribosomal protein lateral stalk subunit P1)
- TPT1 (tumor protein, translationally-controlled 1)
- GAPDH (glyceraldehyde-3-phosphate dehydrogenase)
- RPL35A (ribosomal protein L35a)
- TMSB10 (thymosin beta 10)
- RPS19 (ribosomal protein S19)
- GPRC5A (G protein-coupled receptor class C group 5 member A)
- RPLP0 (ribosomal protein lateral stalk subunit P0)
- RPL34 (ribosomal protein L34)
- RPLP2 (ribosomal protein lateral stalk subunit P2)
- CD55 (CD55 molecule (Cromer blood group))
- RPS23 (ribosomal protein S23)
- RPS24 (ribosomal protein S24)
- RPL12 (ribosomal protein L12)
- ITGA2 (integrin subunit alpha 2)
- RPL31 (ribosomal protein L31)
- RPS8 (ribosomal protein S8)
- RPL26 (ribosomal protein L26)
- HLA-B (major histocompatibility complex, class I, B)
- RPL37A (ribosomal protein L37a)
- RPS29 (ribosomal protein S29)
- RPS12 (ribosomal protein S12)
- RPS21 (ribosomal protein S21)
- RPS25 (ribosomal protein S25)
- RPL23 (ribosomal protein L23)
- RPS13 (ribosomal protein S13)
- RPS14 (ribosomal protein S14)
- IFI6 (interferon alpha inducible protein 6)
- RPS6 (ribosomal protein S6)
- RPL37 (ribosomal protein L37)
- RPS27A (ribosomal protein S27a)
- ACTG1 (actin gamma 1)
- RPL11 (ribosomal protein L11)
- RPL9 (ribosomal protein L9)
- MYO1E (myosin IE)
- PARP14 (poly(ADP-ribose) polymerase family member 14)
- IER3 (immediate early response 3)
- STAT1 (signal transducer and activator of transcription 1)
- RPL32 (ribosomal protein L32)
- RPL36 (ribosomal protein L36)
- RIGI (RNA sensor RIG-I)
- PDE4D (phosphodiesterase 4D)
- RPS5 (ribosomal protein S5)
- RPS17 (ribosomal protein S17)
- CLDN4 (claudin 4)
- RPS3 (ribosomal protein S3)
- RPL19 (ribosomal protein L19)
- RPL30 (ribosomal protein L30)
- KRT18 (keratin 18)
- MX1 (MX dynamin like GTPase 1)
- S100A10 (S100 calcium binding protein A10)
- TSPAN8 (tetraspanin 8)
- RPL27A (ribosomal protein L27a)
- RPS11 (ribosomal protein S11)
- KLF6 (KLF transcription factor 6)
- SP100 (SP100 nuclear body protein)
- MT2A (metallothionein 2A)
- PRSS3 (serine protease 3)
- ANXA2 (annexin A2)
- RPL28 (ribosomal protein L28)
- RPS20 (ribosomal protein S20)
- SLC12A2 (solute carrier family 12 member 2)
- SERPINB5 (serpin family B member 5)
- IFITM3 (interferon induced transmembrane protein 3)
- RPL8 (ribosomal protein L8)
- ACTN4 (actinin alpha 4)
- RNF213 (ring finger protein 213)
- RPS16 (ribosomal protein S16)
- RPL36A (ribosomal protein L36a)
- ISG15 (ISG15 ubiquitin like modifier)
- RPS15 (ribosomal protein S15)
- DSG3 (desmoglein 3)
- F3 (coagulation factor III, tissue factor)
- LAMA4 (laminin subunit alpha 4)
- S100A9 (S100 calcium binding protein A9)
- RPL35 (ribosomal protein L35)
- RPL13A (ribosomal protein L13a)
- PKP2 (plakophilin 2)
- VCL (vinculin)
- KRT8 (keratin 8)
- RPS27 (ribosomal protein S27)
- HNRNPH1 (heterogeneous nuclear ribonucleoprotein H1)
- CEACAM5 (CEA cell adhesion molecule 5)
- EGR1 (early growth response 1)
- SERINC5 (serine incorporator 5)
- LAMB3 (laminin subunit beta 3)
- S100A6 (S100 calcium binding protein A6)
- RPS4X (ribosomal protein S4 X-linked)
- RPL5 (ribosomal protein L5)
- SERPINB1 (serpin family B member 1)
- PKM (pyruvate kinase M1/2)
- HSP90AA1 (heat shock protein 90 alpha family class A member 1)
- RACK1 (receptor for activated C kinase 1)
- C6orf132 (chromosome 6 open reading frame 132)
- IFI27 (interferon alpha inducible protein 27)
- PLSCR1 (phospholipid scramblase 1)
- MUC13 (mucin 13, cell surface associated)
- IFIH1 (interferon induced with helicase C domain 1)
- RPL38 (ribosomal protein L38)
- PTMA (prothymosin alpha)

Set: Fingolimod (hydrochloride)_LoVo
Fingolimod (hydrochloride) perturbation in LoVo cell line (Tahoe Therapeutics)
